# PLD1

Organism: Homo sapiens
Source: Harmonizome dataset LINCS L1000 CMAP CRISPR Knockout Consensus Signatures
Set type: gene perturbation
Association: gene-gene associations by differential expression of gene A following perturbation of gene B
Measurement: gene expression by L1000 assay

phospholipase D1, phosphatidylcholine-specific. This gene encodes a phosphatidylcholine-specific phospholipase which catalyzes the hydrolysis of phosphatidylcholine in order to yield phosphatidic acid and choline. The enzyme may play a role in signal transduction and subcellular trafficking. Alternative splicing results in multiple transcript variants with both catalytic and regulatory properties. [provided by RefSeq, Sep 2011] (NCBI Entrez Gene Database, 5337)

Increased expression (250):
ISG15, MX1, IFI6, IFIT1, DLK1, LGALS1, BLTP2, XIC, IFIT3, IFI44L, RTN2, STK10, BST2, FN1, EIF5A, IFI27, WASHC4, NPIPB3, TNFSF10, FLNA, LY6E, RB1, HSPB8, CHP1, TNNC1,
EEF1A2, SLN, IFI44, IFITM3, MUC16, FIS1, DAPK1, CRYAB, CKM, KLK11, HERC5, TNNT1, FOLR1, AMOTL2, PEG3, RCBTB2, TFPI2, PLK2, ARHGAP29, GNAS, LCN2, NES, HSPA1A, CD9, OAS2,
HERC6, NLRP2, DEFB1, PEG10, L1CAM, STAB1, TNNC2, MTUS1, FLNC, KLHL41, PELI1, SUPV3L1, SVIL, CYP4B1, NIBAN1, RSAD2, ACTA1, ITGAM, TBL1X, GMPR, ALB, TTR, MYL1, GOLM1, CRK,
PDZK1IP1, PMM2, OAS3, IER5, IFIT2, WASL, HOMER3, KLK10, LAPTM5, SST, INAVA, MYL11, ZNF160, PRMT1, TTN, TARP, TNNI2, CLU, SCGB2A1, ZBTB20, KLF6, NFATC3, S100A10, CD81, ENO3,
MT1E, PTN, GUSBP3, RFTN1, BIN1, MDK, CTSG, VPS37B, NAV2, SH3TC1, CAPG, ZNF611, PRKCA, RELB, RRAGD, LSP1, PRKD2, RRAD, MYOZ2, PDZD2, IGFBP2, NEAT1, XAF1, TGFB1, MGLL,
PARP12, TACSTD2, FOSB, ARMCX1, ECM1, PTP4A3, H1-2, RBMS1, CRABP2, LDB3, ZFP36L1, DHRS2, MEF2C, RIGI, GREB1, H1-0, NELL1, ZNF185, PDGFC, MXRA7, RIPK4, PXDN, CAV2, MICAL1, PHLDA1,
ETFB, CYTL1, BCAP31, ZW10, PPP1R15A, SPINK1, OASL, ATP1A2, RYR1, CDA, PRR7, ZNF91, IGF2BP3, CHST11, GULP1, DES, LYPD1, LIF, ACTN2, SLC43A3, ABCG2, CRABP1, FRMD4B, MYL2, FXYD5,
PDE10A, S100A11, GANAB, MYBPC1, MPHOSPH8, PSAP, TNNI1, HSPA8, RHCG, PYGM, RHOF, MAMLD1, CES1, SLC2A5, PPP1R1A, TRIP6, FABP3, CITED2, PFKM, GPX1, ADI1, PKD1P1, GABRE, ITGA3, NEFH,
OAS1, RPL10, MAGT1, PLEKHM1, MITF, HAUS2, PDLIM3, NUTF2, NFAT5, ZKSCAN1, FHOD3, CARD10, WWTR1, APOH, CRP, IGSF3, PNMA2, MYOT, PRR11, ZNF721, SLC34A2, MYL4, TPM3, TNFRSF10B, SPINK2,
SYNM, APOB, MB, ORM1, GGT1, LCP1, RBPMS, FGB, MLXIP, MAOB, HACD1, MLLT3, NAPA, THEMIS2, MT1M, CASP10, CTBP2, PRG2, PLIN3, ABCA1, PKD2, CSRP3, PAPSS2, RASSF2, CAPN3

Decreased expression (250):
CXCL14 DIPK1A COL11A1 S100A8 KCNJ15 LYZ PTGS2 GJA1 CXCL9 MAP7 HMGCS1 NPY1R SERPINI1 HS2ST1 VCAM1 NTS POSTN FCER1A TNFAIP6 TLCD3A UAP1 TOX3 TXNDC9 GPX2 MRPS30
BEX1 GCA CCL19 SORD CTSZ RPS4Y1 ALCAM SERPINF1 NEBL TFF1 QPCT IDO1 COMP SLC27A2 GLUL AKR1C3 CDCA4 GZMB FGFR3 CEMIP CHI3L1 NAT1 HSPA2 SERPINE2 PRF1
NRN1 AKR7A2 KYNU TMEM176B TGFBI MARCKSL1 GMDS PLPP1 SQLE PDGFD EMP2 TSPAN13 EPCAM TFF3 SKAP2 LZTFL1 F5 FLOT1 CD2 LCK EGLN3 ECI2 S100A9 NQO2 NFKBIE
RTN1 SATB2 SLC14A1 RAPGEF5 OLFM1 SLC1A1 SULF1 CSTA ACYP1 CEL MYCL IGFBP5 TCN1 SGPP1 ELOVL5 CST1 DNAJC12 SPOCK1 PIR XYLT1 RNF128 ZNF204P DAXX HLA-DOB VSNL1
IMPA2 ID4 ANOS1 ADM SHTN1 CD36 GCH1 BUB3 ZNF184 POU4F1 SDC2 THBD MAGEA3 S100A7 CCP110 BTF3P11 HEPH PIGB NTRK2 LEFTY1 EFCAB11 CPA3 CYFIP2 TMT1A PURA
CPVL DEPTOR FGL2 ITGBL1 GNAQ STK39 TTC33 LRRC15 TMEM176A AOC1 HLA-DQB2 CYCS INHBA P2RY14 STEAP1 SERPINB5 SSX2IP S100P BCL11B KCNE4 MNAT1 EFEMP1 RPS5 CLEC4A CYP26B1
TIMP3 MNDA IL7R AGR2 GZMA LIMA1 PTPRZ1 KLF10 AGTR1 FZD5 DRC9 SLC39A14 TNFAIP8 PDK1 ANKRD46 CCN3 CRIP1 CXCL12 LY96 FYB1 EREG TBC1D31 RXYLT1 MFAP5 MDFIC
LEPR QDPR HSD11B1 PLEKHF2 COL5A2 MMP1 LANCL1 VRK1 SMYD2 CFH SPAG16 DDHD2 TIMM9 SIDT1 ITGB3BP IQCK GZMK CDK14 CST3 GPC4 TMEM45A CXCR2 BCAS1 RNF5 NEDD9
IDH3A GCLC ASPN ENPP4 STC1 DNAJC24 CTSK DYNLT3 MSMO1 CCR7 HILPDA PGAP1 GLT8D1 LORICRIN RPA3 CTSH PPP1R2 MREG TENT5A PPP2R5C THY1 GATM TFB1M CA9 OBI1
KRAS SH3YL1 MACIR ADD3 RHOB ZCCHC10 CAND1 FAM13A PWP1 ESRP1 TOX PIP TMED3 CXCL11 TMEM267 HDAC9 CHSY1 C3orf52 PAPSS1 FCGBP FKBP1B ST6GALNAC2 SIRT5 GARRE1 DHCR24

Link: https://ncbi.nlm.nih.gov/gene/5337
